Gene list: CPC006 PL21 6H-cot-10b-44.4
Species: Homo sapiens
Database: Enrichr library LINCS L1000 Chem Pert
Set type: genes differentially expressed after treatment with a drug or compound
Resource: https://clue.io/

Up-regulated or higher (132):
ABCE1, ADCYAP1, ADRA2B, ALDH9A1, ALDOA, ANKRA2, ANXA2P1, ANXA2P2, AP2S1, APBA1, APEH, APMAP, APOBEC3A, APOBEC3B, AQP1, ARFGAP1, ARID5B, ARIH1, ART3, ASAP3, ASPH, ATG3, B4GALNT1, BRD3OS, C11orf71,
CAND1, CAPG, CASKIN2, CBFA2T2, CCL25, CCND2, CDC14A, CDC14B, CDC20, CDH6, CENPS, CEP290, CFH, CHI3L1, CHML, CLEC1B, CLIP1, CMAS, COPZ1, CSHL1, CYP1A2, CYP2A7P1, CYP51A1, DDB1, DDX28,
DDX31, DHRS12, DKFZP434A062, DLEC1, DMWD, DNAJC6, DNASE1L2, DPM2, DTNA, DYRK2, ENDOU, ENPP1, EPOR, ETF1, FAH, FAM234B, GGA2, GPC4, GRIN1, GUF1, GYS1, HLA-DRA, HOXB8, HSPG2, HUNK,
HUS1, IFNGR1, IFT81, IL16, IL17RC, INPP5D, IPO7, ITM2B, JPT2, KAZALD1, KIAA0753, KIF18B, KLK13, LGALS4, MARS1, MEAK7, NALF2, NAP1L1, NCKAP1, NPAS2, NPHP1, NR0B1, NR0B2, NR4A2, NRSN2,
NRTN, NTRK2, OGT, P4HB, PAN2, PEA15, PGRMC1, PLEKHH3, PMS2P5, PRR14L, PSORS1C2, PTGDR, PTMA, PTPRJ, RAD50, RRAGA, STK10, SYNRG, TAF1A, TBC1D1, TBC1D13, TBC1D9, TLL2, TMEM63A, TNFAIP8,
UBE2C, UBQLN2, ULK2, VAPB, WASHC3, WFDC8, ZSCAN18

Down-regulated or lower (104):
AAMDC, ABCA5, ABCA6, ACAA1, ACAT1, ACOT7, ACSL1, ADAMTS2, ADCY2, ADGRF5, ADK, AGGF1, AIMP2, ANK2, ANKRD27, ANKRD36BP2, ANXA11, APOE, ARHGAP33, ARL6IP4, ARRB2, ASAH1, ASGR1, BCAT1, BSPRY,
CALD1, CCDC144A, CCL22, CCNA1, CCNA2, CD320, CD33, CD68, CD80, CDC5L, CDH13, CDK10, CEMP1, CENPC, CEP135, CHEK2, CLTB, CNPY2, COG7, CORO1A, CRTC1, CRY2, CTTN, DDR1, DHTKD1,
DNAH3, DRAM1, DUSP4, ECEL1, EGFR, ELF5, EML3, ERG28, ERN1, ERN2, FAM32A, FBXW4P1, FNDC3A, FOXO4, GABBR2, GATA3, GNAQ, GNPDA1, GZMB, HCG4, HFE, HSD17B11, HSPH1, ICAM3, IKBKE,
IMPG1, IPO13, ITGA10, ITGA5, ITGA6, KDSR, LOC100499177, MELK, MTERF3, MTMR7, MYDGF, NCK2, NR5A2, NRAS, OXCT1, PLS1, PSMB10, PTK2, PYGL, RALB, RNH1, SMARCC1, SMNDC1, SSBP2, STAT5B,
TOMM34, XBP1, ZNF451, ZNF586
